# LJP006 MDAMB231 3H-AZD-5438-0.37

Organism: Homo sapiens
Source: Enrichr library LINCS L1000 Chem Pert
Set type: genes differentially expressed after treatment with a drug or compound
Resource: https://clue.io/

Up-regulated or higher (40):
SST, HLA-DPA1, PLAT, CIB1, PALLD, NDN, TFF1, SCD, HDGFL3, MSLN, RNASE1, POSTN, CAP2, COL11A1, LAPTM4B, RFC5, SPARC, MMP12, GPC4, MUC4, IGFBP2, JAM3, SERPINE2, HLA-DPB1, FHL1,
SAT1, CD74, GJA1, CDC42BPA, SCG2, COMP, HLA-DRA, BHLHE40, COL10A1, OLFM4, TMEM158, VCAN, TIMP3, HLA-DRB1, RGCC

Down-regulated or lower (41):
ADM, ADRB2, AQP3, AURKA, BTG1, CAMK2N1, CCNB2, CCNF, CCNG2, CEMIP, CHIC2, CITED2, CLU, CNOT4, DUSP2, EIF5, EIF5A, FZD7, GADD45B, H2AX, H2BC8, HILPDA, JADE2, KDM3A, LBH,
LTF, NFIL3, PSRC1, PTPRCAP, RPS11, S100A8, S100A9, SCGB1D2, SCGB2A2, SGK1, SLC38A2, SMAD3, SNAP25, SNX11, TMT1A, WNT5A
